# CPC012 HA1E 6H-BRD-K61717269-10.0

Organism: Homo sapiens
Source: Enrichr library LINCS L1000 Chem Pert
Set type: genes differentially expressed after treatment with a drug or compound
Resource: https://clue.io/

Up-regulated or higher (69):
DYNC2LI1, CRY2, C2CD5, ACOX1, ATXN3, FLJ42627, ATXN2L, RBM15B, ARTN, CTSZ, ZSWIM1, ZSCAN5A, BIRC2, AFF1, CD44, AASS, PAX4, ADCY2, ATF4, HLF, C5, PHKA1, ERAL1, ARHGEF3, CD3E,
JMJD7, ADH5, GNAI3, DNMT1, KIR2DS5, CD300A, ZWILCH, NKAPD1, PLCE1, CD40, APEH, BRAP, CEP104, VWA7, FAIM, SFRP1, RAP1GAP, APOE, TLCD3A, CPA2, SNCA, ABCA4, ITGA8, ATP6V0A2, GRN,
GADD45B, PATJ, CPD, KIF5C, COLGALT2, LOC1720, DCAF11, GTF2H3, ERG, RHOV, CEP76, TCP11L1, APC2, APC, TANK, DHDDS, HNRNPA3, ITCH, GHR

Down-regulated or lower (37):
- ARID3B (AT-rich interaction domain 3B)
- DAXX (death domain associated protein)
- CDKL5 (cyclin dependent kinase like 5)
- DDX3X (DEAD-box helicase 3 X-linked)
- MAPKAPK2 (MAPK activated protein kinase 2)
- NPRL3 (NPR3 like, GATOR1 complex subunit)
- ATRAID (all-trans retinoic acid induced differentiation factor)
- AICDA (activation induced cytidine deaminase)
- QTGAL (queuosine-tRNA galactosyltransferase)
- ZNF862 (zinc finger protein 862)
- EID1 (EP300 interacting inhibitor of differentiation 1)
- CAPNS1 (calpain small subunit 1)
- AKR1C1 (aldo-keto reductase family 1 member C1)
- TNFRSF4 (TNF receptor superfamily member 4)
- CDK10 (cyclin dependent kinase 10)
- CEP57 (centrosomal protein 57)
- TNFRSF21 (TNF receptor superfamily member 21)
- API5 (apoptosis inhibitor 5)
- CENPC (centromere protein C)
- ZNHIT2 (zinc finger HIT-type containing 2)
- PRUNE1 (prune exopolyphosphatase 1)
- DAG1 (dystroglycan 1)
- PTPN1 (protein tyrosine phosphatase non-receptor type 1)
- CPOX (coproporphyrinogen oxidase)
- CLSPN (claspin)
- ZNF783 (zinc finger protein 783)
- CPNE6 (copine 6)
- EML3 (EMAP like 3)
- EGFR (epidermal growth factor receptor)
- CRB1 (crumbs cell polarity complex component 1)
- LHX1 (LIM homeobox 1)
- DPH2 (diphthamide biosynthesis 2)
- CAPRIN1 (cell cycle associated protein 1)
- DHX29 (DExH-box helicase 29)
- BAMBI (BMP and activin membrane bound inhibitor)
- BABAM2 (BRISC and BRCA1 A complex member 2)
- GTF2E2 (general transcription factor IIE subunit 2)
